# BB-47-YI31_0.01uM

Organism: Homo sapiens
Source: Harmonizome dataset NIBR DRUG-seq U2OS MoA Box Gene Expression Profiles
Set type: drug perturbation
Association: gene-drug perturbation associations by differential expression of gene following drug perturbation
Measurement: gene expression by RNA-seq

Dose=0.01uM, Dapt, Antiamyloidogenic Agents;Notch Signaling Inhibitors;gamma-Secretase Inhibitors targeting PSEN1, PSEN2, APH1A, PSENEN, APH1B (Novartis, 5311272)

Increased expression (5):
RPS14, RPS29, ATP5F1E, RPL39, RPL34

Decreased expression (4):
- RBFOX2 (RNA binding fox-1 homolog 2)
- SPOP (speckle type BTB/POZ protein)
- NCDN (neurochondrin)
- PDLIM5 (PDZ and LIM domain 5)

Link: https://pubchem.ncbi.nlm.nih.gov/compound/5311272
